Ferulic acid_SNU-1
Homo sapiens, Harmonizome dataset Tahoe Therapeutics Tahoe 100M Perturbation Atlas

Ferulic acid perturbation in SNU-1 cell line (Tahoe Therapeutics)

Set type: drug perturbation
Association: gene-drug perturbation associations by differential expression of gene following drug perturbation
Measurement: gene expression by RNA-seq

Increased expression (100):
EEF2, RPL3, FLNB, NFAT5, TMSB4X, PDE4B, PABPC1, EEF1A1, GOLGA4, HNRNPA1, RBPJ, HSP90B1, ZNF292, CAMTA1, HDAC9, QKI, DLG1, GNPDA1, MKI67, NUP58, CRIM1, KMT2E, ECT2, HELZ, LPP,
NAMPT, DYRK1A, ITGB1, ELOVL5, RBM39, AMOTL2, EIF4A2, EVI5, P4HB, VEGFA, TJP1, SREBF2, HNRNPU, SET, TFG, CD47, NAV2, PGK1, SETD5, CNOT6L, LOXL3, SRRM2, SOX6, MSI2, FAT1,
CALR, COPA, WAC, UBA6, NBAS, EML4, HNRNPA2B1, UBR5, PRRC2C, NONO, BNIP3, LUC7L3, UBE2D3, PLXNA1, APP, PPP2R2A, DHX15, HSPA8, HSPA9, MATR3, TXNIP, RBMS3, CENPF, DSCAM, SF3B1,
KDM3A, ZEB1, LOC112694756, PPP1R15A, TRA2B, MLLT10, TRIO, TOP2A, B2M, ARID1A, CCNL1, KMT2C, CNOT1, KDM6A, PFKFB4, HSP90AB1, RAD23B, SFPQ, PTMA, PNN, BNIP3L, NCKAP1, MYH9, TBC1D22A, IBTK

Decreased expression (100):
GAPDH, TPT1, PDE4D, RPS6, SCD, S100A6, RPL35A, HSPA5, RPLP1, AHNAK, RPLP2, CCND1, ARL4C, RPL34, RPS23, RPL31, RPS13, IFI16, RPL12, FOXP1, RPL9, RPS24, CD55, EGFR, RPL11,
NFE2L2, EIF1, RPS25, S100A4, ZBTB20, RPL32, RPS19, RPS16, RPL7A, ACTG1, RPS29, RPS8, BMP10, OSMR, STAT1, RPL27A, RPS21, ALDH1A2, RPL28, RPL19, MINDY2, RPS15, EIF4G3, RPL36A, RPS11,
MYL12B, RPL26, RPS27A, PRDX2, ASNS, FTL, IRF2BP2, IFI6, S100A10, S100A9, STAU2, GLI3, EIF2S2, CCNI, GCLM, RPLP0, RPL13A, RPS28, SP100, RPS4X, RPL37, RPL36, PNRC1, TAS2R14, ZMYND8,
PARP14, ANK2, CYB5B, RPL8, RPL4, ESF1, MT2A, SPRY1, RIGI, TXNRD1, SLC7A11, TAF1D, B3GALT1, ATF4, SLC38A2, TMSB10, RPL10A, THBD, LARS1, UBA52, IMMP2L, KLF3, ALDH3A2, STAU1, EIF2AK2
